CPC020 PC3 24H-BRD-K90864987-10.0
Homo sapiens, Enrichr library LINCS L1000 Chem Pert

Set type: genes differentially expressed after treatment with a drug or compound
Resource: https://clue.io/

Up-regulated or higher (7):
CD86 CEP104 GNAI3 KHDRBS3 NR4A2 PAPPA2 PMS2P5

Down-regulated or lower (11):
CASP5 DOCK6 APMAP CAMK2B SASH3 CD24 B9D2 CDC14B ACYP2 DPT CYP4A11
